Organism: Homo sapiens
Source: Harmonizome dataset Carcinogenome Chemical Perturbation Carcinogenicity Signatures
Set type: small molecule perturbation
Association: gene-small molecule perturbation associations by differential expression of gene following small molecule perturbation
Measurement: gene expression by L1000 assay

Increased expression (256):
MCOLN1, GNAI1, EDEM1, GPER1, STAP2, STK10, CXCL2, WIF1, NUDT9, CRELD2, SPAG4, TBX2, CCP110, SCCPDH, CDCA4, RHOBTB2, CADM1, MUC2, GUCA2A, ABCC5, MEF2C, ADPRH, DDX42, AGL, UTRN,
GRAMD4, UGT2B17, MX1, SLC26A2, GLOD4, SCNN1B, DNAJA4, CETP, CHP2, SMARCC1, ZEB2, LSM14B, BRCA1, PRELP, LY9, TBPL1, RELB, SLC44A4, HLA-DRA, MLH3, GMIP, IRF5, HS3ST2, MIA, MAP3K10,
DNMBP, PIP5K1B, UBQLN2, CLDN15, KIF15, ABR, MACIR, ARID5B, PRKCZ, CCDC170, TIAM1, MYLK, OR10H1, OAS1, COPS7A, MS4A12, TUBA4B, RBL1, ROBO4, ST8SIA4, SLC25A13, C1QTNF3, IHH, ADO, TSEN2,
RRS1, CAPN5, STAT2, AQP8, ZG16, SLC6A13, TNFSF8, SCGB1A1, LILRB1, OAS2, CHAF1B, TMEM109, OAS3, CYP27A1, SSUH2, PIGZ, LIMD1, CASP2, SLC26A3, LOC107987462, NR1I2, PDPK1, PEAK1, REM1, NAGK,
GPR153, SLC12A4, UGT2B15, RGS11, EP400, HMGA2, SECISBP2, MATN4, EXD3, CCL15, TACC1, DDX24, HSD17B2, LMTK1, IFFO1, EVC, MERTK, TCFL5, PDLIM1, CYP4F12, RIOX1, KCNAB2, CHST15, MPPED1, MYC,
INTS9, GBA3, HBA1, EDNRB, TASL, FLVCR2, ABL2, GNA14, CLCA1, FAM222B, ZNF536, MAD1L1, OR1F1, RAB11FIP2, RNASE12, LILRB5, MRLN, GOLGA3, GIPC2, SLAMF1, KCNJ12, IKBKB, IL2RA, MUL1, SLC12A7,
GALR3, PJA2, SERINC5, HSPA1A, GUCA2B, CCL24, CHRNE, PRR5, RASA4, ZC3H14, LRIG3, SLC36A1, MELTF, FCN1, HDAC11, DNAH9, TCTN3, TPSG1, PHACTR1, TMEM50A, BARX2, CLMN, KLHL29, CHMP6, TOM1L2,
CASP5, PLCB3, SSTR1, SLC6A11, FCGRT, PADI3, GABRB2, KLHL21, NOLC1, CDHR5, GK, CBARP, HACL2, CCL14, ZNF324B, KRT20, TRAIP, LOC100652777, MEGF9, CPZ, GCG, GPC3, BCL10, ATP8A1, UBR7,
TNFRSF8, POMT2, SLC35C1, DOK1, GPT, CLCN2, SLC16A2, MEPE, SV2C, TTLL7, PYY, MYL3, PCDHB12, ABCB1, EPS8L3, CEP131, SMARCA2, MYO19, KCNA5, SLC22A4, TCIM, CCRL2, ITGAX, SYTL3, DEPDC5,
MYO9B, PPRC1, SQOR, KCTD5, DCLRE1C, SACS, RNF144A, FFAR2, FAR2, MUC4, PFKFB4, YIF1B, CHRNG, DUS2, POLK, BRME1, QTRT2, MEP1A, XDH, BMP6, VAPB, A4GALT, BMP3, CCL1, ASIC4,
LRRC19, RAPGEF1, PTCRA, MNMIP1, AMN, MMP14

Decreased expression (145):
- ANKRD10 (ankyrin repeat domain 10)
- NPDC1 (neural proliferation, differentiation and control 1)
- UBE3C (ubiquitin protein ligase E3C)
- TIMP1 (TIMP metallopeptidase inhibitor 1)
- CCNB2 (cyclin B2)
- ITGAE (integrin subunit alpha E)
- GOLT1B (golgi transport 1B)
- NUSAP1 (nucleolar and spindle associated protein 1)
- DNM1L (dynamin 1L)
- DCK (deoxycytidine kinase)
- RAB5IF (RAB5 interacting factor)
- ADI1 (acireductone dioxygenase 1)
- INSIG1 (insulin induced gene 1)
- TOM1L1 (target of myb1 like 1 membrane trafficking protein)
- GTPBP8 (GTP binding protein 8)
- NUDT15 (nudix hydrolase 15)
- COTL1 (coactosin like F-actin binding protein 1)
- SEC61G (SEC61 translocon subunit gamma)
- ORC4 (origin recognition complex subunit 4)
- TUBA4A (tubulin alpha 4a)
- GTF2F2 (general transcription factor IIF subunit 2)
- NOSIP (nitric oxide synthase interacting protein)
- LYPLA1-TCEA1 (LYPLA1-TCEA1 readthrough)
- NMU (neuromedin U)
- MMADHC (metabolism of cobalamin associated D)
- APMAP (adipocyte plasma membrane associated protein)
- NACC2 (NACC family member 2)
- ZDHHC4 (zDHHC palmitoyltransferase 4)
- S100A4 (S100 calcium binding protein A4)
- YARS2 (tyrosyl-tRNA synthetase 2)
- CCNB1 (cyclin B1)
- DDIT4 (DNA damage inducible transcript 4)
- YME1L1 (YME1 like 1 ATPase)
- PSMD2 (proteasome 26S subunit ubiquitin receptor, non-ATPase 2)
- SGK1 (serum/glucocorticoid regulated kinase 1)
- YBX3 (Y-box binding protein 3)
- LMAN2L (lectin, mannose binding 2 like)
- UBE2V2 (ubiquitin conjugating enzyme E2 V2)
- HACD3 (3-hydroxyacyl-CoA dehydratase 3)
- ETFA (electron transfer flavoprotein subunit alpha)
- AP2S1 (adaptor related protein complex 2 subunit sigma 1)
- LAP3 (leucine aminopeptidase 3)
- PSMD14 (proteasome 26S subunit, non-ATPase 14)
- AARS1 (alanyl-tRNA synthetase 1)
- GTF3C3 (general transcription factor IIIC subunit 3)
- ANXA2 (annexin A2)
- PFN1 (profilin 1)
- HAMP (hepcidin antimicrobial peptide)
- MAP2K1 (mitogen-activated protein kinase kinase 1)
- SLC35F2 (solute carrier family 35 member F2)
- COQ9 (coenzyme Q9)
- MRPS15 (mitochondrial ribosomal protein S15)
- HMGN2 (high mobility group nucleosomal binding domain 2)
- MAIP1 (matrix AAA peptidase interacting protein 1)
- MRPL19 (mitochondrial ribosomal protein L19)
- TRIAP1 (TP53 regulated inhibitor of apoptosis 1)
- PRSS8 (serine protease 8)
- COPZ1 (coat protein complex I subunit zeta 1)
- IFRD1 (interferon related developmental regulator 1)
- SMNDC1 (survival motor neuron domain containing 1)
- MLLT11 (MLLT11 transcription factor 7 cofactor)
- ACTR6 (actin related protein 6)
- BUD31 (BUD31 spliceosome associated protein)
- GLRX (glutaredoxin)
- KATNBL1 (katanin regulatory subunit B1 like 1)
- POLE3 (DNA polymerase epsilon 3, accessory subunit)
- OVOL2 (ovo like zinc finger 2)
- ATRAID (all-trans retinoic acid induced differentiation factor)
- CLTC (clathrin heavy chain)
- RHOG (ras homolog family member G)
- MRPL58 (mitochondrial ribosomal protein L58)
- MRPS2 (mitochondrial ribosomal protein S2)
- HINT1 (histidine triad nucleotide binding protein 1)
- INTS12 (integrator complex subunit 12)
- ACO1 (aconitase 1)
- NUP37 (nucleoporin 37)
- PSMB3 (proteasome 20S subunit beta 3)
- COG2 (component of oligomeric golgi complex 2)
- PPID (peptidylprolyl isomerase D)
- ATP5PD (ATP synthase peripheral stalk subunit d)
- GDF15 (growth differentiation factor 15)
- RHOB (ras homolog family member B)
- BMAL2 (basic helix-loop-helix ARNT like 2)
- GNPAT (glyceronephosphate O-acyltransferase)
- RAD51C (RAD51 paralog C)
- SAE1 (SUMO1 activating enzyme subunit 1)
- RAP2C (RAP2C, member of RAS oncogene family)
- ATP5MC3 (ATP synthase membrane subunit c locus 3)
- MRPS22 (mitochondrial ribosomal protein S22)
- CIAO2B (cytosolic iron-sulfur assembly component 2B)
- TALDO1 (transaldolase 1)
- OIP5 (Opa interacting protein 5)
- EMC6 (ER membrane protein complex subunit 6)
- HOXB3 (homeobox B3)
- ITFG1 (integrin alpha FG-GAP repeat containing 1)
- FIS1 (fission, mitochondrial 1)
- RNF139 (ring finger protein 139)
- MRPS10 (mitochondrial ribosomal protein S10)
- DDX47 (DEAD-box helicase 47)
- PPIE (peptidylprolyl isomerase E)
- AKIP1 (A-kinase interacting protein 1)
- PITX1 (paired like homeodomain 1)
- AMZ2 (archaelysin family metallopeptidase 2)
- MTO1 (mitochondrial tRNA translation optimization 1)
- KRT18 (keratin 18)
- SNAP29 (synaptosome associated protein 29)
- EMC7 (ER membrane protein complex subunit 7)
- NOP10 (NOP10 ribonucleoprotein)
- TKT (transketolase)
- TES (testin LIM domain protein)
- MTFR1 (mitochondrial fission regulator 1)
- RAB13 (RAB13, member RAS oncogene family)
- BNIP3L (BCL2 interacting protein 3 like)
- POMP (proteasome maturation protein)
- NDUFB4 (NADH:ubiquinone oxidoreductase subunit B4)
- IDH1 (isocitrate dehydrogenase (NADP(+)) 1)
- NQO2 (N-ribosyldihydronicotinamide:quinone dehydrogenase 2)
- PSMB7 (proteasome 20S subunit beta 7)
- GZMK (granzyme K)
- DEPDC1 (DEP domain containing 1)
- HSPA4L (heat shock protein family A (Hsp70) member 4 like)
- UQCR10 (ubiquinol-cytochrome c reductase, complex III subunit X)
- TARBP2 (TARBP2 subunit of RISC loading complex)
- MS4A3 (membrane spanning 4-domains A3)
- PPA2 (inorganic pyrophosphatase 2)
- METTL17 (methyltransferase like 17)
- CCNC (cyclin C)
- MRPS35 (mitochondrial ribosomal protein S35)
- DCP2 (decapping mRNA 2)
- ABHD10 (abhydrolase domain containing 10, depalmitoylase)
- CHCHD2 (coiled-coil-helix-coiled-coil-helix domain containing 2)
- GUK1 (guanylate kinase 1)
- SLC7A5 (solute carrier family 7 member 5)
- RARS1 (arginyl-tRNA synthetase 1)
- LDHD (lactate dehydrogenase D)
- MTX2 (metaxin 2)
- SEC24B (SEC24 homolog B, COPII component)
- RNASE6 (ribonuclease A family member 6)
- DHRS7 (dehydrogenase/reductase 7)
- GOLT1A (golgi transport 1A)
- GTF2A2 (general transcription factor IIA subunit 2)
- MKNK2 (MAPK interacting serine/threonine kinase 2)
- CARS1 (cysteinyl-tRNA synthetase 1)
- MCTS1 (MCTS1 re-initiation and release factor)
- GALNT15 (polypeptide N-acetylgalactosaminyltransferase 15)

Gene list: CRCGN016_MCF10A.TP53.M_24H:K12
wortmannin 1.11 um perturbation at 24 h in MCF10A.TP53.M (Carcinogenome)
